# butamben-5792

Organism: Homo sapiens
Source: Harmonizome dataset CMAP Signatures of Differentially Expressed Genes for Small Molecules
Set type: small molecule perturbation
Association: gene-small molecule associations by differential expression of gene following small molecule perturbation
Measurement: gene expression by microarray

Increased expression (99):
- A4GNT (alpha-1,4-N-acetylglucosaminyltransferase)
- ACOX3 (acyl-CoA oxidase 3, pristanoyl)
- ACSBG2 (acyl-CoA synthetase bubblegum family member 2)
- ADAMDEC1 (ADAM like decysin 1)
- ANXA10 (annexin A10)
- ARG1 (arginase 1)
- ARHGAP33 (Rho GTPase activating protein 33)
- ARHGAP44 (Rho GTPase activating protein 44)
- ARSD (arylsulfatase D)
- ATF7IP (activating transcription factor 7 interacting protein)
- ATP8A2 (ATPase phospholipid transporting 8A2)
- BATF (basic leucine zipper ATF-like transcription factor)
- BCAS1 (brain enriched myelin associated protein 1)
- CA9 (carbonic anhydrase 9)
- CACNB1 (calcium voltage-gated channel auxiliary subunit beta 1)
- CBLN1 (cerebellin 1 precursor)
- CD1A (CD1a molecule)
- CD22 (CD22 molecule)
- CNGA1 (cyclic nucleotide gated channel subunit alpha 1)
- COL14A1 (collagen type XIV alpha 1 chain)
- COX6A2 (cytochrome c oxidase subunit 6A2)
- DAGLA (diacylglycerol lipase alpha)
- DDO (D-aspartate oxidase)
- DEPP1 (DEPP autophagy regulator 1)
- DHRS9 (dehydrogenase/reductase 9)
- DSPP (dentin sialophosphoprotein)
- DTX3 (deltex E3 ubiquitin ligase 3)
- EDA (ectodysplasin A)
- EFEMP2 (EGF-like fibulin extracellular matrix protein 2)
- EFR3B (EFR3 homolog B)
- ESRRG (estrogen related receptor gamma)
- FABP7 (fatty acid binding protein 7)
- FLJ11292
- FLRT1 (fibronectin leucine rich transmembrane protein 1)
- GFRA1 (GDNF family receptor alpha 1)
- GK (glycerol kinase)
- GNAQ (G protein subunit alpha q)
- GNRHR (gonadotropin releasing hormone receptor)
- GPD1 (glycerol-3-phosphate dehydrogenase 1)
- GRB7 (growth factor receptor bound protein 7)
- GRIA3 (glutamate ionotropic receptor AMPA type subunit 3)
- GRK2 (G protein-coupled receptor kinase 2)
- GRM1 (glutamate metabotropic receptor 1)
- GUSBP3 (GUSB pseudogene 3)
- HHIPL2 (HHIP like 2)
- HLA-DMB (major histocompatibility complex, class II, DM beta)
- HLA-DRB6 (major histocompatibility complex, class II, DR beta 6 (pseudogene))
- HOPX (HOP homeobox)
- HSD17B6 (hydroxysteroid 17-beta dehydrogenase 6)
- HSPB6 (heat shock protein family B (small) member 6)
- HTR1B (5-hydroxytryptamine receptor 1B)
- HTR1F (5-hydroxytryptamine receptor 1F)
- ID4 (inhibitor of DNA binding 4)
- IFI6 (interferon alpha inducible protein 6)
- ISG20 (interferon stimulated exonuclease gene 20)
- KANK3 (KN motif and ankyrin repeat domains 3)
- KHK (ketohexokinase)
- KIF13A (kinesin family member 13A)
- LARGE1 (LARGE xylosyl- and glucuronyltransferase 1)
- LIPG (lipase G, endothelial type)
- LOC100127972
- LRRC37A3 (leucine rich repeat containing 37 member A3)
- MED25 (mediator complex subunit 25)
- MINDY1 (MINDY lysine 48 deubiquitinase 1)
- MPPED2 (metallophosphoesterase domain containing 2)
- MRPS18C (mitochondrial ribosomal protein S18C)
- MYOT (myotilin)
- NFKBIL1 (NFKB inhibitor like 1)
- NOS1AP (nitric oxide synthase 1 adaptor protein)
- NPY2R (neuropeptide Y receptor Y2)
- NR4A1 (nuclear receptor subfamily 4 group A member 1)
- OCM2 (oncomodulin 2)
- PFKFB4 (6-phosphofructo-2-kinase/fructose-2,6-biphosphatase 4)
- PLEKHS1 (pleckstrin homology domain containing S1)
- PRDM11 (PR/SET domain 11)
- PROZ (protein Z, vitamin K dependent plasma glycoprotein)
- PSD4 (pleckstrin and Sec7 domain containing 4)
- PSMD5 (proteasome 26S subunit, non-ATPase 5)
- PTPRJ (protein tyrosine phosphatase receptor type J)
- RAD51B (RAD51 paralog B)
- RCHY1 (ring finger and CHY zinc finger domain containing 1)
- REEP1 (receptor accessory protein 1)
- RPL35A (ribosomal protein L35a)
- SLC7A8 (solute carrier family 7 member 8)
- SLCO2A1 (solute carrier organic anion transporter family member 2A1)
- SMPX (small muscle protein X-linked)
- SPAM1 (sperm adhesion molecule 1)
- SPIB (Spi-B transcription factor)
- SRD5A2 (steroid 5 alpha-reductase 2)
- STK24 (serine/threonine kinase 24)
- TBC1D2B (TBC1 domain family member 2B)
- TLE4 (TLE family member 4, transcriptional corepressor)
- TMEM143 (transmembrane protein 143)
- TNFRSF25 (TNF receptor superfamily member 25)
- TNFRSF8 (TNF receptor superfamily member 8)
- TYMS (thymidylate synthetase)
- WT1 (WT1 transcription factor)
- ZMYND8 (zinc finger MYND-type containing 8)
- ZNF224 (zinc finger protein 224)

Decreased expression (99):
ACKR3 ACYP2 ALDH2 ANKRD13C-DT APBB3 ARHGEF16 ARHGEF28 ATP8B2 BICC1 C1RL CBX7 CCN2 CCNJL CTDP1 CTSO CYP2J2 DBF4B EHD3 ERMAP FBXL15 FER FGF13 FGF2 FKBP10 GBX2
GLS2 GMEB1 GNA13 GPR3 H2AC13 H2AC17 HTT IFI44L IFIT2 IFNAR1 KRT86 LHPP LPAR6 LRP3 LRRK1 LSM14B MATCAP2 MFHAS1 MON1B MRNIP MT1M NLK OSMR OVGP1 PAK3
PAX9 PCDH17 PCOLCE PDPR PHC1 PLA2G15 PLEKHA1 PLK2 PLXNB3 PTPN18 RAC3 RASSF8 RFX7 RNF19A RPP25 RWDD2A SCYL2 SEC14L2 SERPINB2 SH3TC2 SHPK SLC35C1 SLITRK5 SMPDL3A SNHG3
SNX24 SPRYD7 SPSB1 STARD3 TEAD3 TMC7 TMEM183A TMEM242 TMOD3 TRAPPC14 TRMT2A TSC22D4 TUBG2 WWC2 ZBTB6 ZMAT5 ZNF205 ZNF254 ZNF286A ZNF385D ZNF668 ZNF76 ZNF862 ZSCAN9
